Organism: Homo sapiens
Source: Enrichr library LINCS L1000 Chem Pert
Set type: genes differentially expressed after treatment with a drug or compound
Resource: https://clue.io/

Up-regulated or higher (65):
ABAT ABCA1 ADAM17 ADRB3 AGL AKIRIN2-AS1 AKR1A1 ALDH3A1 ALDOB ALOX5AP ANKRD12 AOX1 APBA1 APBB2 APEH ARF6 ARHGAP25 ARHGEF6 ATP5F1D BNC2 CASKIN2 CAV1 CCND2 CD40 CD81
CDC42EP2 CEP76 CHN2 CLN3 CREB3L1 CYP2J2 DIPK2B ECHDC1 EHMT1 EP300 EPHA3 ERGIC3 ERLIN1 GCAT HSPA13 KCNK7 KIF5B KIRREL1 KPNA6 KRT12 LOC100170939 MAP3K12 MYCBP NTRK2 NUP214
OR7C1 PKP3 PNP PPP1R14B PROS1 PTK2B PTMA PTPRA RAD50 RBPMS SIGLEC8 SYNGR3 TAF1A USP14 ZNF365

Down-regulated or lower (41):
- AASDHPPT (aminoadipate-semialdehyde dehydrogenase-phosphopantetheinyl transferase)
- ARMH3 (armadillo like helical domain containing 3)
- BABAM2 (BRISC and BRCA1 A complex member 2)
- BTBD7 (BTB domain containing 7)
- BTF3P11 (basic transcription factor 3 pseudogene 11)
- CALHM2 (calcium homeostasis modulator family member 2)
- CASP10 (caspase 10)
- CCDC144A (coiled-coil domain containing 144A)
- CD6 (CD6 molecule)
- CD7 (CD7 molecule)
- CENPC (centromere protein C)
- CHD7 (chromodomain helicase DNA binding protein 7)
- CLEC5A (C-type lectin domain containing 5A)
- ELAVL1 (ELAV like RNA binding protein 1)
- EML3 (EMAP like 3)
- FAM120A (family with sequence similarity 120 member A)
- FASTKD1 (FASTK mitochondrial RNA regulator 1)
- FGF14 (fibroblast growth factor 14)
- FZD1 (frizzled class receptor 1)
- GAR1 (GAR1 ribonucleoprotein)
- GPD2 (glycerol-3-phosphate dehydrogenase 2)
- GPR161 (G protein-coupled receptor 161)
- HFE (homeostatic iron regulator)
- IRF5 (interferon regulatory factor 5)
- JADE2 (jade family PHD finger 2)
- KHDRBS1 (KH RNA binding domain containing, signal transduction associated 1)
- KNG1 (kininogen 1)
- LMX1B (LIM homeobox transcription factor 1 beta)
- LRRC41 (leucine rich repeat containing 41)
- MSH6 (mutS homolog 6)
- MTCL1 (microtubule crosslinking factor 1)
- NET1 (neuroepithelial cell transforming 1)
- NR2E3 (nuclear receptor subfamily 2 group E member 3)
- PHC1 (polyhomeotic homolog 1)
- PPP1CA (protein phosphatase 1 catalytic subunit alpha)
- PRDM2 (PR/SET domain 2)
- PVR (PVR cell adhesion molecule)
- STK10 (serine/threonine kinase 10)
- TAX1BP1 (Tax1 binding protein 1)
- TRPM3 (transient receptor potential cation channel subfamily M member 3)
- WIPF2 (WAS/WASL interacting protein family member 2)

Set: CPC006 MCF7 24H-parthenolide-10.0
